Organism: Homo sapiens
Source: Harmonizome dataset NIBR DRUG-seq U2OS MoA Box Gene Expression Profiles
Set type: drug perturbation
Association: gene-drug perturbation associations by differential expression of gene following drug perturbation
Measurement: gene expression by RNA-seq

Increased expression (6):
LSM7, ZMPSTE24, MDK, IGFBP1, EIF4EBP1, RPL41

Decreased expression (7):
RPL11, RXYLT1, RBPJ, NFKBIA, MCFD2, ZNF618, RAD21

Gene list: BB-18-OM53_0.1uM
Dose=0.1uM, 1-{(S)-3-[3-(4-Chloro-phenoxy)-azetidin-1-yl]-1-hydroxymethyl-propyl}-3-(5-cyclopropyl-2-methyl-2H-pyrazol-3-yl)-urea, Chemokine CCR3 Antagonists targeting CCR3 (Novartis, 10127259)
Link: https://pubchem.ncbi.nlm.nih.gov/compound/10127259
